GS-9620
Homo sapiens, Enrichr library Proteomics Drug Atlas 2023

Set type: proteins whose abundance changes after treatment with a compound
Resource: https://www.nature.com/articles/s41587-022-01539-0

Up-regulated or higher (141):
ABHD2, ACTG1, ANKRD24, ARFGEF3, ATP5IF1, ATP6V0A1, ATP7B, BBS4, BOLA2, CCDC43, CD63, CDC42, CGNL1, CHCHD4, CHMP3, CHRD, CHST3, CIAO2B, CLTA, CNTNAP4, COMMD6, DCLK2, DDAH2, DHFR, DMAC2L,
DNAJA1, DOHH, DPYD, DYNLL1, EEF1A1, ELOB, ENO1, ESPN, F8, GABPB2, GAPDHS, GLO1, GPX1, H1-2, H1-4, H2AZ1, H3C1, H4C1, HINFP, HMGA1, HSBP1, HSPA8, HYKK, IFIH1, IRF9,
ISCA2, KAZN, LACC1, LAMA3, LARP6, LDHA, LRFN4, MICOS10, MID1IP1, MRPL57, MT1X, MYL3, MYLK, NDFIP2, NDRG2, NDUFA3, NME2, NUCKS1, P4HB, PARD6A, PEA15, PGAM4, PIM1, PKM, PLEKHG1,
PLEKHH2, POLR3H, POTEI, PPP1R14C, PPTC7, PRDX1, RAB27B, RETREG2, RGN, RNF135, RNF145, RNF4, RPL10, RPL10A, RPL12, RPL13A, RPL23, RPL26L1, RPL27, RPL28, RPL34, RPL37, RPL3L, RPS10, RPS15,
RPS16, RPS20, RPS23, RPS9, S100A10, SAXO6, SET, SLC11A2, SLC26A2, SLC39A8, SLF2, SPTBN4, ST13, STEAP2, STX1A, TACSTD2, TANGO2, TFAP2C, TFG, TICAM1, TIMM10B, TLE5, TMC5, TMT1A, TNNC2,
TRIR, TSPAN3, TUBA1A, TUBB3, TXNDC15, USH2A, VCPKMT, WASF3, WDR5B, YAE1, ZBED8L, ZFHX2, ZKSCAN2, ZNF319, ZNF431, ZSCAN25

Down-regulated or lower (146):
NAAA ANXA6 CCDC90B GLI4 YIF1A FN1 BTBD3 H3-3A GNL3 PAH NUDT3 METTL22 NECTIN1 COQ4 CYP1A1 EBNA1BP2 LYRM1 B3GNT2 CHCHD1 SLC20A2 JPT1 PTGS1 SH3TC2 CRIP1 ASAH1
POFUT3 SYNPO KIAA1210 PLEKHG5 ADIPOR1 PES1 PRKCB PAK1IP1 CDK2AP1 KCNK5 MPHOSPH9 NCKAP1L MGMT MARCKS AKR1C3 BCL2L12 VAPA FAAP24 ATXN7L3 FAM107B PUSL1 NOP16 TLL2 KIAA1143 AREG
CBARP THBS1 COPS4 ACTB MSANTD4 NRXN3 MTX2 MRPL30 KLHL2 GGT1 PEX5 PGRMC1 ZDBF2 SRD5A3 ABHD13 CYP24A1 SESN2 GRAMD2A VAMP3 EREG OTULINL FLNA ZNF428 YDJC AZGP1
DCAF16 BIRC5 DNLZ UFC1 TMED1 FIZ1 SGMS1 ENSA RAPGEF5 IKBKG ZNF526 ZXDB MIS12 HGFAC NPEPL1 SUPT7L BBS10 RXRG MRPL15 SLC16A1 KIAA0825 MRPS15 KIF21B SLC66A2 ZNF449
CAND2 PCSK6 CREBZF TBC1D13 PDCD5 COPS8 MAP2K5 MYDGF GREB1 CCAR2 NFE2L2 CSNK1G3 PEX14 VSIR CCDC57 NOVA1 CAPRIN2 CAVIN2 SBSN GEMIN2 MXRA7 JAK3 EPB41L1 CCNDBP1 ZNF337
BLOC1S3 TRAPPC6A PPIP5K1 SNRPD1 ZNF410 PTMA ZNF845 INHBA F2RL1 HMGN4 LYST GEMIN7 TMTC2 GLS VKORC1L1 LLPH HES1 PDE2A PSMC1 PPT1 CWC15
